BRD-K82928847_rocilinostat_PC3_24_h_3.33_um
Homo sapiens, Harmonizome dataset LINCS L1000 CMAP Signatures of Differentially Expressed Genes for Small Molecules

Set type: small molecule perturbation
Association: gene-small molecule associations by differential expression of gene following small molecule perturbation
Measurement: gene expression by L1000 assay

Increased expression (54):
ARHGEF6, 1060P11.3, UBE2E1, MAMLD1, ECI2, IFI44, IFI6, TOX3, CXCL13, CXCL8, RPS11, EMP1, TSPAN13, CCN3, ALOX5, CEACAM6, SERPINA3, MLLT11, MSX1, TCIM, IFI27, H1-10, TUBA1A, CD69, KLF6,
NREP, CD47, SLC26A3, IGHM, F2RL1, AREG, RHOB, H1-0, CLU, TMSB15A, IFI44L, EPHB2, RAB11FIP1, TUBB2A, PSAP, MAPKAPK3, SERPINB1, PLAGL1, TMEM158, ENO1, GRN, TSPAN6, TOMM70, PAPSS1, BACE2,
PTN, HPRT1, TRIM2, SOX4

Decreased expression (36):
- ABLIM1 (actin binding LIM protein 1)
- ADI1 (acireductone dioxygenase 1)
- ALDH1A1 (aldehyde dehydrogenase 1 family member A1)
- ASS1 (argininosuccinate synthase 1)
- ATMIN (ATM interactor)
- AUTS2 (activator of transcription and developmental regulator AUTS2)
- CCL5 (C-C motif chemokine ligand 5)
- CDK14 (cyclin dependent kinase 14)
- CHI3L1 (chitinase 3 like 1)
- CRIM1 (cysteine rich transmembrane BMP regulator 1)
- CTSB (cathepsin B)
- CYP1B1 (cytochrome P450 family 1 subfamily B member 1)
- GOLGA8A (golgin A8 family member A)
- GOLGA8B (golgin A8 family member B)
- GSAP (gamma-secretase activating protein)
- HOPX (HOP homeobox)
- HOXC10 (homeobox C10)
- IARS2 (isoleucyl-tRNA synthetase 2, mitochondrial)
- IGFBP5 (insulin like growth factor binding protein 5)
- IQGAP1 (IQ motif containing GTPase activating protein 1)
- LMO4 (LIM domain only 4)
- MSRA (methionine sulfoxide reductase A)
- MUC1 (mucin 1, cell surface associated)
- NEFM (neurofilament medium chain)
- PACSIN3 (protein kinase C and casein kinase substrate in neurons 3)
- POSTN (periostin)
- RPS4Y1 (ribosomal protein S4 Y-linked 1)
- SEC14L1 (SEC14 like lipid binding 1)
- SLC39A14 (solute carrier family 39 member 14)
- SLC47A1 (solute carrier family 47 member 1)
- SLC7A5 (solute carrier family 7 member 5)
- THBS2 (thrombospondin 2)
- TLK2 (tousled like kinase 2)
- TP63 (tumor protein p63)
- ZMYM2 (zinc finger MYM-type containing 2)
- ZNF512B (zinc finger protein 512B)
